Organism: Mus musculus
Source: Enrichr library HDSigDB Mouse 2021
Set type: gene signatures collected for Huntington's disease research
Resource: https://www.hdinhd.org/

Genes (423):
Psmd11 Flna Hdac4 Gigyf1 Hnrnpk Onecut1 Fam98a Mapk14 Tcea1 Unc119 Fn1 Lin7c Eif1ax Has3 Uchl5 Wdr3 Ikbke Vps36 Cplx1 Trim27 Bcl2 Hsp90ab1 Eif2s1 Fkbp8 Rpp30
Terf2 Lman1 Ube2i Abce1 Rplp0 Hif1a Fos Csnk2a1 Mov10 Sfpq Ube2n Ctu2 Septin3 Slc25a5 Atn1 Tmem132a Itga4 Ywhab Eif6 Upf1 Tro Ints6l Grk5 Srrm2 Hsp90aa1
Tubb4a Pkm Rpl11 Stub1 Hdgf Ube3c Terf1 Nemf Cacybp Slc18a2 Map4k2 Isg15 Abcb8 Dda1 Six4 Timm9 Usp5 Nsd2 Rpl29 Cct2 Atf2 Tial1 Fbn1 Psmd2 Rrp12
Iqcb1 Bard1 Uba5 Gusb Trim11 S100a9 Grb2 Stat1 Ubqln1 Smn1 Ppfia2 Tomm20 Ppp3r1 Tcerg1l Pdia3 Ergic2 Gspt2 Psmd6 Thg1l Ppp2r1a Shbg Nfkbia Pym1 Cbx8 Ncbp1
Ppp2r2d Slc25a37 Nol9 Pdcd11 Smarcad1 Trmt61a Cdc42bpb Hnf4a Uba7 Creb3 Tbp Clcn4 Sptan1 Timm50 Ppia Rpl23 Psmb7 Uqcrfs1 Cep97 Pdlim5 Esr1 Xiap Hdac3 Cul3 Raf1
Bysl Crk Erbb4 E2f4 Map2k3 Tecpr2 Nfkb2 Pygl Brca2 Rpsa Nol10 Rpl18 Egr1 Taok2 Mettl1 Nifk Hspb1 Ywhaz App Nubp2 F8 Usp39 Erh Mlh1 Diablo
Smarca5 Ap2m1 Ywhae Hspa8 Nectin1 Eef1e1 Ap5z1 Ddx1 Vcam1 Fus Pml Cul1 Thoc2l Sp1 Polr2f Ppp2cb Pidd1 Rb1 Pin1rt1 Srsf1 Smarca4 Nmt1 Etf1 Irf2 Elavl1
Psmd4 Ewsr1 Pls3 Srpk2 Polr2k Atxn7 Sirt7 Bag6 Rps3 Top1 Traf6 Krabd3 Rwdd3 Cand1 Nudc Gfi1b Eef1a1 Cstf2 Pfas Tsc22d1 Cpsf2 Elp1 Hnf1a Erlin2 Gapdhrt2
Ube3a Dynll1 Magoh Ap4s1 Trmt10c Fbxo6 Mavs Plk1 Aifm1 Ppp2ca Ube2e1 Ilf3 Ide Tada2a Prdx1 Lig4 Rela Eif1b Sugt1 Rrp9 Usp7 C1qbp Cops5 Ccdc9 Cdc73
Tmem126a Mars1 Idi1-ps1 Jun Gtf2i Atp6v1c1 Chordc1 Arid3a Ston2 Ikbkg Dnmt3b Exosc1 Spcs3 Ap1b1 Atad2b Hspa5 Des Setdb1 Pelp1 Wdr12 Calm3 Nos2 Usp14 Ssbp1 Zfp57
Ubd Fkbp3 Pclaf Cdc42 Xrcc3 Bag2 Hspd1 Iqgap1 Cdc5lrt1 Cdk2 Ube2e3 Bnip2 Mms19 Tinf2 Parp1 Prorp Srrm1 Gsk3b Mrpl58 Mast1 U2af2 Rpl5 Ppp1r14bl Eif5 Sfxn1
Trnt1 Chchd1 Prrc2a Ppa1 Cyb5r4 Eif2ak3 Hdac1 Nap1l1 Ddx21 Sh3glb2 Tsfm Sirt1 Ripk1 Cdc37 Rpl27a Sart1 Myo9b Dcun1d1 Paxip1 Cops4 Fkbp4 Vdac1 Hspa1b Cftr Egfr
Sumo2 Npm1 Clns1a Mrpl33 Arpc2 Bmyc Eif2s2 Trub1 Polr2a Mdm2 Dus1l Hdac11 Nat10 Nop56 Canx Rgs19 Clk2 Septin2 Smg1 Sirt4 Ar Ccdc90b Ftsj3 Rnps1 Cttn
Eif3g Rnf10 Hnrnpa2b1 Cacna1a Trim39 Rps8 Cct6a Alyreffm7 Ppargc1a Hspa9 Agrn Cnga3 Sumo1 Oas3 Phyh Hdac5 Dcun1d5 Ubl4a Gnai3 Mapk13 Mettl5 Ilk Sub1 Psmd1 Cdk10
Rad23a Zdhhc20 Med10 Srpk1 Map3k1 Man2c1 Vrk1 Calr Nudcd2 Srsf5 Sap18 Siah2 Ppm1b Atxn1 Mphosph10 Sdhaf2 Cabp1 Rbm25 Vcp Itsn1 Trim63 Rad51 Arrb1 Nop9 Crebzf
Sirt3 Ntrk1 Birc3 Swi5 Prkdc Lyar Cul4a Cpsf4 Noa1 Nedd8 Ywhaq Nif3l1 Ikbkb Ppp1ca Rhbdd3 Mettl22 Memo1 Hadhb Mrpl11 Adarb1 Cul5 Gabarap Itpr1 Senp3 Thoc6
Vim Usp15 Mark3 Sfxn3 Prkcd Akt1 Xaf1 Map3k7 Usp21 Gpm6b Kptn Brf1 Pabpn1 Zbed3 Psmb1 Psma3 Vcl Txndc17 Mapk6 Ubc Prkaa1 Bend7 Arhgdia

Gene set: Genes Down-Regulated In Neuro2a Htt25Q-ni Vs Htt72Q-ni Vs Htt72Q-i: Transcriptional Signature 4 PMID28743452
Study: PMID:28743452
